Organism: Homo sapiens
Source: Enrichr library RNAseq Automatic GEO Signatures Human
Set type: genes differentially expressed between conditions of a GEO RNA-seq study

Up-regulated or higher (250):
AC255361.1, ACADVL, ADAM15, AGRN, ALDOA, APH1A, APMAP, APRT, ARF1, ARFGAP1, ARL2, ARRDC1, ATP5F1B, ATP5MC2, BBLN, BOK, C19orf53, C1orf122, C1QTNF5, CAPN1, CAPN2, CAVIN1, CBX6, CCDC85B, CD151,
CD63, CD81, CDC37, CDKN1A, CDT1, CFL1, CHPF2, CLCN7, CLIC1, CLUH, CNOT12, COL18A1, COPE, COX4I1, COX8A, CPSF1, CTBP1, CTSA, CTSB, CTTN, DDB1, DDOST, DIPK1B, DPP7, DRAP1,
DUSP3, DVL1, EEF1G, EEF2, EGFL7, EGLN2, EIF3I, EIF4H, EIF6, ENO1, EPHA2, EPHB4, ESYT1, FADS3, FBLIM1, FCGRT, FKBP10, FKBP8, FLII, FLNA, FRMD8, FTL, GAPDH, GAS6, GATD1,
GDF15, GIPC1, GLMP, GNB2, GPX1, GPX4, GRN, GSDMD, GSTP1, GUK1, H2AC19, HDAC11, HGS, HINT1, HIP1R, HLA-E, HPCAL1, HYAL2, ICAM2, ID3, IGFBP7, IMPDH2, IRAK1, ITGA5, ITGB5,
LDHB, LGALS1, LMAN2, LMF2, LMNA, LYPLA2, LZTR1, MAN2C1, MAP2K2, MBOAT7, MCAM, MCRIP1, MEGF6, MFNG, MGAT4B, MOGS, MPG, MTCH1, MYL6, MZT2B, NADK, NAPA, NCS1, NDUFA11, NECAP2,
NECTIN2, NIBAN2, NRM, OAZ1, PFKP, PGAM1, PGAP6, PHB1, PHB2, PIEZO1, PKIG, PKM, PKN1, PLAU, PLCG2, PLD3, PLOD1, PLOD3, PNPLA6, POLR2L, PPIA, PPP1R12C, PPP2R1A, PPP4C, PRDX5,
PSAP, PSMB5, PYCR3, QSOX1, RAC1P2, RACK1, RANGAP1, RASSF7, RFNG, RHOB, RHOC, RIMBP3C, RNH1, RP11-73M18.2, RPL10, RPL13, RPL13A, RPL18, RPL18A, RPL19, RPL27, RPL3, RPL30, RPL32, RPL36,
RPL41, RPL7A, RPL8, RPL9P8, RPLP0, RPLP1, RPLP2, RPS10, RPS14, RPS16, RPS19, RPS2, RPS20, RPS2P5, RPS3, RPS5, RPS6, RPS7, RPS8, RPS9, RPSA, RPUSD1, S100A16, SBF1, SDF4,
SELENOW, SERPINE1, SKIC2, SLC16A3, SLC25A1, SLC25A39, SLC38A10, SLC39A13, SLC4A2, SLC52A2, SLC75A1, SNRNP70, SNRPN, SPHK1, SQSTM1, SSR4, ST6GALNAC6, STAB1, STK25, SUMF2, SUN2, SURF4, TAGLN2, TAX1BP3, TECPR1,
TGM2, TINAGL1, TLE5, TMEM250, TMEM259, TMSB10, TNFRSF10B, TNFRSF6B, TPD52L2, TPI1, TRIM28, TRIP6, TSC2, TSPO, TUBB, TUBGCP6, UBA52, UBC, UBE2S, VASP, VAT1, VIM, VPS51, YDJC, ZNRD2

Down-regulated or lower (250):
AAK1, ABI3BP, ADGRL4, ADNP, AFF4, AKAP11, AKAP9, ANKRD12, ANKRD17, ANP32B, ANXA5, APPL1, ARHGAP17, ARHGAP5, ARID1A, ASAP1, ASNSD1, ATF7, ATN1, ATRX, ATXN2, AZIN1, BAZ2A, BDP1, BGN,
BICD1, BLTP1, BMPR2, BNIP3L, BPNT2, BPTF, BRD4, BTBD7, CCDC186, CCDC6, CCNG1, CCNK, CCPG1, CCSER2, CDC27, CDC42EP3, CEBPZOS, CHAMP1, CLIP3, CLNS1A, CMIP, CREB3L2, CTTNBP2NL, CWC22, DAB2,
DAG1, DHX29, DNAJB6, EEA1, EFR3B, EHD2, EIF2AK2, EIF4EBP2, EIF5, EIF5B, ELK4, ELOVL5, EP300, ERBIN, ERO1A, FAM120A, FMR1, FNDC3B, FRG1CP, FRMD4A, FXR1, GATAD2B, GCC2, GNB4, GOLGA4,
HEBP1, HEG1, HELZ, HHIP, HINT3, HIPK2, HNRNPA3, HNRNPD, HNRNPH3, HNRNPR, HSPA5, IFI16, IGF2, ITPR2, KAT6B, KDM6B, KIF5B, KIFBP, KLF7, KMT2E, MAP1B, MAPK1IP1L, MAPRE2, MEF2A, METAP2,
MIA3, MRTFB, MT-ATP6, MT-ATP8, MT-CO1, MT-CO2, MT-CO3, MT-CYB, MT-ND1, MT-ND2, MT-ND3, MT-ND4, MT-ND4L, MT-ND5, MT-ND6, MTATP6P1, MTND2P28, MTRNR2L10, MTRNR2L6, MYADM, NAV1, NCOA6, NDFIP1, NEXN, NFAT5,
NFIA, NFIB, NFIC, NIPBL, NOMO3, NSD3, NSRP1, NUCLEOLIN, NUFIP2, OR2C3, PABPC1, PALM2AKAP2, PALMD, PCNX2, PHC3, PHF21A, PIK3C2A, PLBD2, POLR2A, POM121, PPIG, PPP4R2, PRKAA1, PROSER1, PRP4K,
PRPF40A, PRRC2C, PSIP1, PTPN12, PUM2, QSER1, R3HDM1, R3HDM2, RAB6A, RAB7A, RAC1, RAP1B, RAPH1, RBM34, RBM7, RBMS2, RBMS3, RDX, REEP3, RERE, RESF1, RFX7, RIC8B, RIPOR1, RNF6,
RP11-466H18.1, RP11-507K12.1, RP11-641D5.1, RPL36AL, RTF1, S100A11, SAR1A, SBDS, SCAF11, SCUBE1, SDC3, SEC63, SEPTIN11, SEPTIN2, SERINC1, SETD5, SHISA3, SIN3A, SLC25A48, SLC39A6, SMARCA1, SMARCC1, SMC6, SON, SOS1,
SPEN, SPIN1, SRCAP, SRGAP1, SRRM1, SRRM2, SSH2, STRAP, STT3A, STX7, SYCP3, SYNCRIP, TAB2, TAF15, TAOK1, TASOR, TAX1BP1, TCEAL4, TCF7L2, TERF2IP, TEX101, TFPI, TGOLN2, TIMP2, TJP1,
TLK1, TMED7, TOP1, TPM4, TPP1, TRAM1, TRIP12, TRPS1, TULP3, TUT4, UBAP2L, UBE2J1, UBE2V1, UHMK1, UQCRB, USF3, USP34, WAC, WNK1, YLPM1, ZBTB20, ZC3H13, ZFHX4, ZFP36L1, ZSWIM6

Set: Hpaecs Bmpr2 Demonstrate Adalox5 GSE133749 2
Study: GSE133749
